CPC011 VCAP 6H-lorazepam-10.0
Homo sapiens, Enrichr library LINCS L1000 Chem Pert

Set type: genes differentially expressed after treatment with a drug or compound
Resource: https://clue.io/

Up-regulated or higher (20):
AKR1C1 ALDOB ASMT ATXN7L1 BCLAF1 CCDC40 CD33 CDC45 COPE DUSP1 GLI2 MPC2 NPC1 NTRK2 PMM2 RAB11FIP2 RBM15B RRP12 RXYLT1 STXBP2

Down-regulated or lower (11):
OPRM1, HAVCR1, ADRA1A, LDB3, DTNA, ASAP2, NOTCH1, ZNF329, ADCK2, CACNA1I, NOX4
